Organism: Mus musculus
Source: Enrichr library Gene Perturbations from GEO
Set type: genes differentially expressed after knockdown, knockout, mutation or overexpression of the named gene
Resource: http://www.ncbi.nlm.nih.gov/geo/

Up-regulated or higher (365):
Jup, Sparc, Bpnt2, Id2, Tgfb1i1, Cd24a, Hnrnph1, Tmem234, Morf4l1, Acta2, Mfge8, Ppp1r18, Qki, Msn, Gm7334, Cmtm7, Cyb5r3, Capns1, Anxa3, Pcbp2, Tmem43, Ywhaz, Rnf10, Arglu1, F11r,
Actg1, Ccn1, Wls, Gpc4, Cavin1, Spint1, Bcat1, Rpl5, Ptms, Vasp, Gnas, Eif3c, Slc2a1, Amot, Id3, Plat, Slc2a3, Arpc2, Actc1, Gsn, Esd, Laptm4a, 2610042L04Rik, Krt7, Gadd45g,
Sfmbt2, Cldn6, Ppp2cb, Krt18, Pim1, App, Gm2897, Shroom3, Atp5mk, Cdc42se1, Nucb1, Npc2, Gng5, Tagln, Srsf9, Gnai2, Bex4, Igf2, Plp2, S100a10, Zfand6, Gnb2, Slc25a36, Smarcc1, Rpl22l1,
Abracl, Cdkn1c, Hmgb3, Hif1a, Ddr1, Septin2, Myl12b, Tnpo2, Tpp1, Nipsnap2, Mapk6, Pea15a, H2az2, Gadd45a, Hmgb1, Amotl2, Tspan9, Rhob, Tmem165, Glo1, Cldn4, Anxa2, Pgrmc1, Vcl, Lamp1,
Ckb, Serpinh1, Atf4, Anp32b, Prss23, H3f3b, Atp6v1g1, Slc25a4, Ccng1, Rab18, Ube2r2, Rps11, Tsc22d1, Emp1, Btg2, Rps27rt, Add1, Atxn10, Sat1, Bcar1, Gsto1, Gja1, Krt19, Pcbp1, H2ac6,
Anxa5, Ca2, Txn1, Ctsd, Itgb1, Cbfb, Apoe, Emd, Ap2m1, Phlda3, Csnk1a1, Glmp, Cd151, Tagln2, Ctnnd1, Ahcyl1, Plk2, Jund, Tubb6, Gnai3, Rbbp7, Cd164, Kdelr1, 1700097N02Rik, Cttn,
Phlda1, Gdi1, Inppl1, U2af2, Rragc, Litaf, Ubl5, Tpm4, Pmp22, Atp6v0e, Perp, Myadm, Cited2, Hpcal1, Col4a1, Krt8, Csf1, Itm2c, Fhl2, Sptbn1, Shisa5, Glrx3, Prkar1a, Ppp2r1a, Cstb,
Tmod3, Actr3, Rbbp4, Slc1a4, Prmt2ip, Sidt2, Bin1, Igf2bp1, Igfbp2, Itm2b, Atp6v0d1, Chd4, Clic4, Cnih1, Slc3a2, Ptp4a1, Serinc3, Ewsr1, Clic1, F3, Rps15a, Mdm2, Cd63, Fkbp1a, Arf1,
Agrn, Pabpc1, Ctnna1, Wdr1, Mt2, Snx6, Coro1c, Cdc42, Sppl3, Flnb, Arl4c, Mprip, Ndfip1, Hdgf, Mdk, Prnp, Tmsb4x, Slc38a4, Rac1, Ywhag, Ccn2, Rbp1, Lats2, Actn1, Itga3,
Brk1, Nckap1, Rnf181, Ubc, Tpm1, Gm20362, Spns1, Mdh2, Surf4, Anxa1, Reep5, Ddb1, Gsk3a, Peg3, Myef2, Atp1b3, Hbegf, Tmsb10, Kcnk1, Itpkb, Marcksl1, Pdia3, Klf5, Nisch, Degs1,
Brd4, Hmga2, Cnn3, Vmp1, Lgals1, Ptges3, Sqstm1, B2m, Wnk1, Kif20a, Kctd10, Snhg1, Errfi1, Eif3j1, Grcc10, Prc1, Ahnak, Rcn2, Tcf12, Arhgap1, Ptpn9, S100a11, Myh9, Ei24, Akr1a1,
Arf4, Gbp2, Col1a1, Pdgfa, Dstn, Anxa6, Lamc2, Tuba1a, Copa, Rps2, Scd2, Snx3, Sox11, Arhgdia, Ptp4a2, Basp1, Dsp, Rnf44, Cnn2, Fam107b, Atp6v0c, Timp3, Bex1, Actb, Rela,
Thbs1, Cdkn1a, Ilk, Slc20a1, Rbms1, Pawr, Lmna, Set, Tgif1, Gabarap, S100a6, Bhlhe40, Tab2, Tceal9, Tuba1c, Fscn1, Rell1, Selenot, Dusp1, Fzd2, Septin7, Ap3d1, Cd81, Ociad1, Cdcp1,
Cog6, Klhl9, Marcks, Mcrip1, Csrp1, Glipr2, Acta1, Akirin2, Col4a2, Sod1, Plin2, Zwint, Capzb, Susd6, Ammecr1l, Erdr1x, Sfn, Nudt4, Tbrg1, Sptan1, Eif1, Klf6, Wbp1l, Llgl2, Fhl1,
Dlg1, Klf10, Spsb1, Gorasp2, Mmp14, Ctsl, Cox6a1, Pip4p2, Arl6ip1, Mtpn, Lpp, Phldb2, Rtn4, Itgav, Hmgn1

Down-regulated or lower (235):
Ptma, Pcna, Gm2889, Tubb3, Jarid2, Ppan, Slc29a1, Sap30, Ftl1-ps2, Emc8, Nelfa, Cox7b, Trim28, Impdh2, Gstp1, Pgk1, Gpn1, Pdcd5, Lsm3, Actl6a, Psmb6, Utf1, Tmem97, Upp1, Gm15772,
Ppia, Wdr43, Zic3, Bsg, Polr2f, Mrfap1, Uba2, Xbp1, Nhp2, Rrp9, Dppa2, Mrps18b, Tuba3b, Tuba3a, Hells, Eif3k, Dctpp1, Fgf4, Nop10, Rps3a1, Uqcr11, Dppa4, Trap1a, Hspa5, AF067061,
Rps23, Ube2s, Mrpl18, Ubb, Tuba1b, Gm10221, G3bp2, Mrpl51, Hmox1, Psmd7, Rps6, Rpl23a, Rps10, Fkbp4, Psma2, Srm, Rps7, Tcstv3, Hat1, Mkrn1, Eif4a3, Rpsa-ps10, Dppa5a, Rps16-ps2, Snrnp40,
Cdc5l, Rpl37, Erh, Elob, Zfp982, Stip1, Senp3, Manf, Rplp0, Rbm8a, Nr0b1, Ssr2, Tcstv2c, Imp3, Pfkp, Pla2g1b, Clpp, Aldoa, Smndc1, Pgam1, Cwc22, Pkm, Mat2a, Rpl41, Rplp1,
Gpx4, Socs2, GM11237, Fbxo15, Prmt1, Rpl3, Gm3724, Cdk4, Rack1, Rpl7a, Bzw2, Fbl, Eif3g, Dnaaf10, Uqcrq, Eef1d, Adh5, Psmb3, Tex19.1, Hsp90aa1, Thumpd1, Ccnd3, Tkt, U2af1, Wdr74,
Gnl3, Cct7, Erv4, H3c2, Cdk2ap1, Ruvbl2, Rpl28, Rpl36, Ppp2r5a, Eif1ad4, Rps5, Fam98a, Ndufc1, Hk1, Spp1, Rpl27a-ps4, Pfdn6, Zfp42, Rpl13, Pnp, Polr2e, Ndufb5, Rpl18, Atp5if1, Dnajc7,
Eif2s1, Tomm5, Psmg1, Ssbp1, Rpl21, Prdx1, Rpl34, Hspa8, Snrpd2, Kpna2, Nucleolin, Ndufa11, Aass, Epop, Mrpl52, Park7, Trim25, Cand1, Hspe1, H2az1, Rps19, Polr1h, Fth1, Lgals3, Fmr1nb,
Csrp2, Cox7c, Pno1, Sox2, Tipin, 1810009A15Rik, Mrpl39, Snu13, Utp4, Twf2, Mrpl12, Fen1, Rpl6, Tpi1, Rpl8, Samm50, Gm11353, Hint1, Hmces, Srsf2, Ldha, Eno1b, Timm23, Hnrnpdl, Pdk1,
Rps3, Ran, Emg1, Polr2g, Chchd10, Hprt1, Prdx6b, Sfr1, Psma4, Cct3, Phlda2, Tcstv1a, Hsph1, Pou5f1, Cct4, Ccne1, Rpa1, Cks2, Slc7a3, Rpl39l, Selenoh, Acp6, Ddx18, Psmd5, Phc1,
Atox1, Anapc5, Kif5b, Mrps24, Ppdpf, Lsm7, Cyc1, Rps4l, Clns1a, Pdhb

Gene set: Cdk4 Heterozygotic knockout (Cdk4 +/-) mouse GSE614 sample 1361
Study: GSE614
